Baicalin_COLO 205
Homo sapiens, Harmonizome dataset Tahoe Therapeutics Tahoe 100M Perturbation Atlas

Baicalin perturbation in COLO 205 cell line (Tahoe Therapeutics)

Set type: drug perturbation
Association: gene-drug perturbation associations by differential expression of gene following drug perturbation
Measurement: gene expression by RNA-seq

Increased expression (100):
- INTS6 (integrator complex subunit 6)
- VCL (vinculin)
- PPP1R15A (protein phosphatase 1 regulatory subunit 15A)
- ATP1B1 (ATPase Na+/K+ transporting subunit beta 1)
- MACC1 (MET transcriptional regulator MACC1)
- LMO7 (LIM domain 7)
- CANX (calnexin)
- SYNE2 (spectrin repeat containing nuclear envelope protein 2)
- GMDS (GDP-mannose 4,6-dehydratase)
- ANKHD1 (ankyrin repeat and KH domain containing 1)
- DSCAM (DS cell adhesion molecule)
- ARHGEF38 (Rho guanine nucleotide exchange factor 38)
- PDLIM5 (PDZ and LIM domain 5)
- EPS8 (EGFR pathway substrate 8, signaling adaptor)
- AREG (amphiregulin)
- FNDC3B (fibronectin type III domain containing 3B)
- ASPH (aspartate beta-hydroxylase)
- SAMD4A (sterile alpha motif domain containing 4A)
- SLC2A1 (solute carrier family 2 member 1)
- CSNK1A1 (casein kinase 1 alpha 1)
- TUFT1 (tuftelin 1)
- PCBP2 (poly(rC) binding protein 2)
- TOX3 (TOX high mobility group box family member 3)
- HCN1 (hyperpolarization activated cyclic nucleotide gated potassium channel 1)
- ARHGEF10L (Rho guanine nucleotide exchange factor 10 like)
- HIVEP2 (HIVEP zinc finger 2)
- HNRNPU (heterogeneous nuclear ribonucleoprotein U)
- CTBP2 (C-terminal binding protein 2)
- MYH9 (myosin heavy chain 9)
- NFAT5 (nuclear factor of activated T cells 5)
- VEGFA (vascular endothelial growth factor A)
- KIF16B (kinesin family member 16B)
- GBE1 (1,4-alpha-glucan branching enzyme 1)
- NKD1 (NKD inhibitor of Wnt signaling pathway 1)
- NCEH1 (neutral cholesterol ester hydrolase 1)
- MAML2 (mastermind like transcriptional coactivator 2)
- PADI1 (peptidyl arginine deiminase 1)
- SF3B1 (splicing factor 3b subunit 1)
- NFE2L1 (NFE2 like bZIP transcription factor 1)
- ERBIN (erbb2 interacting protein)
- MCL1 (MCL1 apoptosis regulator, BCL2 family member)
- MCTP2 (multiple C2 and transmembrane domain containing 2)
- TUT7 (terminal uridylyl transferase 7)
- TRIM2 (tripartite motif containing 2)
- PPFIBP1 (PPFIB scaffold protein 1)
- WEE1 (WEE1 G2 checkpoint kinase)
- DNAJC5 (DnaJ heat shock protein family (Hsp40) member C5)
- SPATA13 (spermatogenesis associated 13)
- NPSR1 (neuropeptide S receptor 1)
- TRIO (trio Rho guanine nucleotide exchange factor)
- RABGEF1 (RAB guanine nucleotide exchange factor 1)
- ZFC3H1 (zinc finger C3H1-type containing)
- SUPT5H (SPT5 homolog, DSIF elongation factor subunit)
- COG3 (component of oligomeric golgi complex 3)
- SEC61A1 (SEC61 translocon subunit alpha 1)
- ZSWIM6 (zinc finger SWIM-type containing 6)
- AKAP13 (A-kinase anchoring protein 13)
- EPHB2 (EPH receptor B2)
- HNRNPC (heterogeneous nuclear ribonucleoprotein C)
- KAZN (kazrin, periplakin interacting protein)
- SUMF1 (sulfatase modifying factor 1)
- ARHGAP5 (Rho GTPase activating protein 5)
- MBNL2 (muscleblind like splicing regulator 2)
- STX18 (syntaxin 18)
- ETV6 (ETS variant transcription factor 6)
- EFNB2 (ephrin B2)
- RAB21 (RAB21, member RAS oncogene family)
- LAMB3 (laminin subunit beta 3)
- SQSTM1 (sequestosome 1)
- ITGB1 (integrin subunit beta 1)
- SLK (STE20 like kinase)
- ADIPOR2 (adiponectin receptor 2)
- FRK (fyn related Src family tyrosine kinase)
- LPP (LIM domain containing preferred translocation partner in lipoma)
- FNDC3A (fibronectin type III domain containing 3A)
- SMAD3 (SMAD family member 3)
- FBXW7 (F-box and WD repeat domain containing 7)
- LONRF3 (LON peptidase N-terminal domain and ring finger 3)
- HNRNPA2B1 (heterogeneous nuclear ribonucleoprotein A2/B1)
- DYRK1A (dual specificity tyrosine phosphorylation regulated kinase 1A)
- NUP98 (nucleoporin 98 and 96 precursor)
- YEATS2 (YEATS domain containing 2)
- APP (amyloid beta precursor protein)
- CLTC (clathrin heavy chain)
- PDCD4 (programmed cell death 4)
- HSPA5 (heat shock protein family A (Hsp70) member 5)
- ABCC3 (ATP binding cassette subfamily C member 3)
- TACSTD2 (tumor associated calcium signal transducer 2)
- ECT2 (epithelial cell transforming 2)
- SSBP3 (single stranded DNA binding protein 3)
- PMM2 (phosphomannomutase 2)
- GOLGA3 (golgin A3)
- CCDC146 (coiled-coil domain containing 146)
- KDM6A (lysine demethylase 6A)
- IGF2BP2 (insulin like growth factor 2 mRNA binding protein 2)
- TTC17 (tetratricopeptide repeat domain 17)
- JMJD1C (jumonji domain containing 1C)
- GRK3 (G protein-coupled receptor kinase 3)
- MARCHF6 (membrane associated ring-CH-type finger 6)
- CRIM1 (cysteine rich transmembrane BMP regulator 1)

Decreased expression (100):
B2M, GAPDH, TPT1, C6orf132, HLA-B, EGR1, LCN2, HSP90B1, PTBP3, NCKAP5, RPS6, ZMYND8, EIF1, IFI6, PKM, PABPC1, STAT3, RPLP1, BTBD9, FTL, IFI27, TXNIP, RPS19, CCNL1, CST3,
ELF3, ERO1A, N4BP2L2, IRF1, S100A10, RPL23, ITGA6, RHOBTB3, CPEB4, RUNX1, MT2A, RPL28, PERP, YWHAZ, NAMPT, RPLP2, RPL12, TOP2A, TMEM123, ARID4B, CSTB, ERRFI1, DSTN, PDIA3, IFNGR1,
LOC112694756, GFPT1, UBR2, CBFA2T2, RPS8, RPS27, MX2, TPI1, TMSB10, TNFRSF10B, EIF2AK2, UBC, NDRG1, ABLIM1, TXNRD1, RPL19, SPTBN1, PAN3, CDCP1, IFIT3, IFITM3, P4HA1, GNAS, LRCH1, TMEM165,
NPEPPS, NRIP1, TNFRSF10D, RPL32, KDM5A, WSB1, MKI67, LOC102724023, RPL36, SFTPA2, ARL6IP1, MT1X, BPTF, RPL35A, TCF7L2, MTDH, NUCB2, OARD1, RPL36A, NFKBIZ, GPRC5A, COX4I1, UBE2B, HLA-C, SERF2
